# BRD-K16485616_mocetinostat_A375_24_h_1.11_um

Organism: Homo sapiens
Source: Harmonizome dataset LINCS L1000 CMAP Signatures of Differentially Expressed Genes for Small Molecules
Set type: small molecule perturbation
Association: gene-small molecule associations by differential expression of gene following small molecule perturbation
Measurement: gene expression by L1000 assay

Increased expression (60):
1060P11.3, ACTG2, AKR1C1, ASPN, AXL, CAMK2N1, CD55, CDKN1A, CDKN1C, CEMIP2, CHIC2, CLDN10, COBL, COL1A1, CPS1, CRISPLD2, DNAJC15, ENPP1, ETS2, F2RL1, G6PD, GREM1, HLA-DRA, HOOK2, HSPB8,
IGF1, ITM2A, LUM, MAP1B, MGLL, MLPH, MVP, NNMT, OLFM1, P4HA2, PBXIP1, PCK1, PDLIM1, PLA2G2A, PLAC8, PLEK2, PLS1, PMEPA1, PRSS2, PRSS3, RGS2, S100A4, SCGB2A1, SDS, SFN,
SOX9, SST, ST6GALNAC2, STX1A, TFF1, TIPARP, TPMT, TUBA1A, TXNRD1, UBR7

Decreased expression (33):
- ADI1 (acireductone dioxygenase 1)
- C2CD5 (C2 calcium dependent domain containing 5)
- FXYD3 (FXYD domain containing ion transport regulator 3)
- LTF (lactotransferrin)
- TRIM22 (tripartite motif containing 22)
- IFITM2 (interferon induced transmembrane protein 2)
- SELENOP (selenoprotein P)
- GSTT1 (glutathione S-transferase theta 1)
- CST3 (cystatin C)
- MAGEA3 (MAGE family member A3)
- MAGEA6 (MAGE family member A6)
- ALDH5A1 (aldehyde dehydrogenase 5 family member A1)
- PON2 (paraoxonase 2)
- PXDN (peroxidasin)
- IFITM1 (interferon induced transmembrane protein 1)
- TLR4 (toll like receptor 4)
- IFITM3 (interferon induced transmembrane protein 3)
- NPM1 (nucleophosmin 1)
- MMP9 (matrix metallopeptidase 9)
- EIF1AY (eukaryotic translation initiation factor 1A Y-linked)
- LRRC41 (leucine rich repeat containing 41)
- CAST (calpastatin)
- CSTA (cystatin A)
- IGFBP7 (insulin like growth factor binding protein 7)
- CCND1 (cyclin D1)
- JADE2 (jade family PHD finger 2)
- APLP2 (amyloid beta precursor like protein 2)
- ARMCX1 (armadillo repeat containing X-linked 1)
- PLBD1 (phospholipase B domain containing 1)
- ERBB3 (erb-b2 receptor tyrosine kinase 3)
- RNH1 (ribonuclease/angiogenin inhibitor 1)
- TIMM17B (translocase of inner mitochondrial membrane 17B)
- NETO2 (neuropilin and tolloid like 2)
